CPC007 HT29 6H-ncgc00188531-01-10.0
Homo sapiens, Enrichr library LINCS L1000 Chem Pert

Set type: genes differentially expressed after treatment with a drug or compound
Resource: https://clue.io/

Up-regulated or higher (37):
ABCD3, PTPRF, ARSD, AFF1, APEH, APOE, ARID5B, PTK2B, MELK, IGHM, PDIA6, ASIC2, CACNA1I, IGFBP1, NPTN, ADH5, AKAP8L, PHGDH, RAC2, DSG2, ADRB3, HSPH1, DPYD, PRKCI, IGFBP2,
CLN8, ACOX1, ATP5MJ, CCL25, MRPL24, NPAS1, DICER1, ACTL7A, ABHD2, HSP90B1, CNTN1, C5

Down-regulated or lower (19):
- ATG12 (autophagy related 12)
- LBR (lamin B receptor)
- TMCO1 (transmembrane and coiled-coil domains 1)
- IREB2 (iron responsive element binding protein 2)
- ADM (adrenomedullin)
- ATN1 (atrophin 1)
- ZNF862 (zinc finger protein 862)
- CNOT4 (CCR4-NOT transcription complex subunit 4)
- BZW1 (basic leucine zipper and W2 domains 1)
- DEFB1 (defensin beta 1)
- KRT31 (keratin 31)
- GABRG2 (gamma-aminobutyric acid type A receptor subunit gamma2)
- GPRASP3 (G protein-coupled receptor associated sorting protein family member 3)
- COL4A1 (collagen type IV alpha 1 chain)
- CRB1 (crumbs cell polarity complex component 1)
- CAPN3 (calpain 3)
- TMEM267 (transmembrane protein 267)
- ANXA2P2 (annexin A2 pseudogene 2)
- HUS1 (HUS1 checkpoint clamp component)
